Gene set: LJP007 MCF7 24H-NVP-TAE226-0.12
Species: Homo sapiens
Database: Enrichr library LINCS L1000 Chem Pert
Set type: genes differentially expressed after treatment with a drug or compound
Resource: https://clue.io/

Up-regulated or higher (62):
ACBD3, ADH1B, AGTR1, AKR7A3, ALDH1A1, AREG, ARMCX1, BASP1, CCNG2, CDH11, CPB1, CTSK, CXCL13, CYP1B1, DCN, DEGS1, DNAJC12, DST, FHL2, FOXO1, FOXO4, GATA3, GDF15, HNMT, HSPA2,
IFI6, IGF1R, IGFBP1, IGFBP7, IGKV1-5, IGKV4-1, MCOLN1, NEDD4L, NRIP1, OSBPL10, P4HTM, PAWR, PDLIM5, PDZK1IP1, PGRMC2, PIK3IP1, PLAT, RARRES2, RSAD2, SCUBE2, SCYL3, SELENOP, SLC39A6, SLC6A8, SMPDL3A,
SNHG32, SOCS2, SPINK2, ST6GALNAC2, TBC1D9, TBX3, TFPI2, THBS1, TM7SF2, TSPAN4, TXNIP, YPEL5

Down-regulated or lower (42):
- GABPB1 (GA binding protein transcription factor subunit beta 1)
- PFKP (phosphofructokinase, platelet)
- TPPP3 (tubulin polymerization promoting protein family member 3)
- YWHAE (tyrosine 3-monooxygenase/tryptophan 5-monooxygenase activation protein epsilon)
- FOLR1 (folate receptor alpha)
- TNC (tenascin C)
- TPSB2 (tryptase beta 2)
- MAGEA6 (MAGE family member A6)
- CRIP1 (cysteine rich protein 1)
- HEATR1 (HEAT repeat containing 1)
- TUBB3 (tubulin beta 3 class III)
- LMNB1 (lamin B1)
- SCRG1 (stimulator of chondrogenesis 1)
- CALM1 (calmodulin 1)
- VGLL4 (vestigial like family member 4)
- TPSAB1 (tryptase alpha/beta 1)
- TUBB4B (tubulin beta 4B class IVb)
- GSTP1 (glutathione S-transferase pi 1)
- PDLIM1 (PDZ and LIM domain 1)
- HOXC10 (homeobox C10)
- FXYD5 (FXYD domain containing ion transport regulator 5)
- MAGEA12 (MAGE family member A12)
- RPL37A (ribosomal protein L37a)
- SERPINE2 (serpin family E member 2)
- DPYSL3 (dihydropyrimidinase like 3)
- AUTS2 (activator of transcription and developmental regulator AUTS2)
- ZIC1 (Zic family zinc finger 1)
- FABP7 (fatty acid binding protein 7)
- PARP2 (poly(ADP-ribose) polymerase 2)
- SERPINA1 (serpin family A member 1)
- KIF20A (kinesin family member 20A)
- MAGEA3 (MAGE family member A3)
- AKR1C1 (aldo-keto reductase family 1 member C1)
- IMPA2 (inositol monophosphatase 2)
- LMO4 (LIM domain only 4)
- GPM6B (glycoprotein M6B)
- CTSZ (cathepsin Z)
- HEY1 (hes related family bHLH transcription factor with YRPW motif 1)
- ODC1 (ornithine decarboxylase 1)
- ASNS (asparagine synthetase (glutamine-hydrolyzing))
- COPS7A (COP9 signalosome subunit 7A)
- SLPI (secretory leukocyte peptidase inhibitor)
